Gene set: CPC005 MCF7 6H-pentobarbital-10.0
Species: Homo sapiens
Database: Enrichr library LINCS L1000 Chem Pert
Set type: genes differentially expressed after treatment with a drug or compound
Resource: https://clue.io/

Up-regulated or higher (22):
IL6ST, DOCK9, MYCBP, ZNF148, ABCC5, CTNNAL1, LARP1, ZNF468, AQP7, COL4A3, DPF2, AKAP13, MVB12B, B3GALT1, HFE, ATP6V0E1, CDC42EP4, ASIC2, KAZN, MTCL1, ALDH3B1, COMMD8

Down-regulated or lower (14):
AGXT ALDH3A2 ASAP2 CACNB1 CAMSAP1 CDC14A COPE DDX23 DNAJC6 SLC29A1 SRPK3 ZSCAN12 ZSCAN16 ZYX
